Gene set: BRD-K92428232_GSK-461364_HT29_24_h_0.04_um
Species: Homo sapiens
Database: Harmonizome dataset LINCS L1000 CMAP Signatures of Differentially Expressed Genes for Small Molecules
Set type: small molecule perturbation
Association: gene-small molecule associations by differential expression of gene following small molecule perturbation
Measurement: gene expression by L1000 assay

Increased expression (46):
1060P11.3, ADORA2B, AKT1, ALDOA, BAG2, CBR3, CDC20, CHERP, CHI3L2, CHST1, CLDN10, CP, CX3CR1, DLC1, DLK1, EGR1, FCMR, FEZ2, FOSL1, FTH1, HBEGF, HP, IGHM, INHBB, KRT17,
LDLR, LTF, MAP1B, MIR22HG, MTA1, NR4A2, OBSL1, PEG3, PHLDA1, PHLDA2, PRDX2, PROM1, S100P, SCGB2A1, SCRG1, SDC2, SERPINA1, SLC7A11, SLPI, TIMP1, TNFRSF12A

Decreased expression (55):
ACOT7, AGR2, AKAP12, AMACR, ANK3, ATAD2, CAST, CCNE2, CCNF, CDC42, CDK1, CDK2, CDKN2C, CPM, DCN, DNTT, DTL, EPM2AIP1, FAM111A, FBP1, FHL1, GATM, GNG11, GNPTAB, H2BC8,
HMGB2, HPGD, HSPA1A, IGF1R, IL17RB, KIF11, LGALS3, LUM, MAOA, MID1, MSH6, MXI1, NFIB, NUSAP1, PCLAF, PTN, PTTG1, RETREG1, RUFY3, SLC4A4, SLC7A7, SPAG4, SPINT2, STC1, TFPI2,
TMSB15A, TOP2A, UBE2A, UBE2C, ZFPM2
